Organism: Homo sapiens
Source: Harmonizome dataset LINCS L1000 CMAP CRISPR Knockout Consensus Signatures
Set type: gene perturbation
Association: gene-gene associations by differential expression of gene A following perturbation of gene B
Measurement: gene expression by L1000 assay

Increased expression (250):
GLOD4 RPS4Y1 CXCL12 SELENOP PUF60 FABP4 USP7 AKR1B10 FCGBP UGT2B17 FZD6 GGH ITM2A SLC26A3 RGS1 LGALS13 CLCA1 FABP5 ADH1C ME2 IQGAP2 SPARCL1 ANO10 ARID4A B3GNT2
MAP7 SRGN FABP7 ABCB1 RELN KDM5D GATM UGT2B28 AZIN1 SRSF1 F2RL1 A2M LAPTM5 PJA2 PLA2G2A UGT2B15 MYO5C CD34 HCLS1 CCL21 PEX3 CD69 TYRP1 MATN2 TXNDC9
FABP1 PLSCR4 EIF1AY SMAD2 C8orf33 RARRES1 GPM6B COMMD10 TGFBR2 BAD MRPS28 COL9A3 CDCA4 POLE2 ALCAM MBD1 PLSCR1 KRT20 RBBP4 MARCKS FXYD6 ARL6IP1 HSPA8 IGFBP4 SELENOT
CD59 ACAT2 VPS35 MLH1 CHPT1 HPGD NAT1 SRPX DLGAP5 MUC2 TNFAIP3 HMGCS2 PDE4D OXTR CRABP1 BAG3 ANXA6 PPIP5K2 DHRS2 ANXA5 ADCY3 HIGD1A FZD7 TFF3 NFKBIE
ALDH1A1 PRR5L HACD3 SOSTDC1 TFDP1 DNASE1L3 PTP4A1 ALDH18A1 FERMT1 HPRT1 LYVE1 IFNGR1 ELF1 ACKR3 CRYZ PRL HOXA5 DCPH1 DLAT JPT1 ARHGEF40 GPX2 MACIR KIF5C EMP2
MAP2K6 CHEK1 ADH1B PIGN NR3C2 CYC1 S100B FBXO11 CDC42 HMGB1 CHP2 SMAD4 ADGRG6 HSD17B2 BTG3 YAF2 CD200 CHMP2B SELE PLP1 EML4 SRSF7 C7 TCTN3 CD36
HMGB3 LANCL1 FMO5 IL6ST TFPI VRK1 RMND1 SI DCHS1 SLC25A32 BMPR1A SUB1 EAPP ACKR1 IDI1 COQ2 U2AF1 CCDC68 CKS2 SPINK4 SMC2 PCLAF IFI27 CNOT7 TMPO
PDE4B ZG16 OLFM1 ENOPH1 ZBTB1 NPY1R FAR2 SACS CHEK2 CPVL DUSP2 STK10 MEX3C MRPL39 PTPRN2 UBR5 PTER GLIPR1 TAF9B TMEM100 APOC2 TSPYL5 DAD1 SKIC8 CPQ
TCIM CDKN3 RPS5 GMDS PMP2 ETNK1 ACOT7 IL15 EDN3 CAVIN2 HSPA14 GPATCH8 CLCA4 NDC1 PLGRKT KRCC1 RPA3 UQCRC2 ATRAID HBB ATP5F1C PITX3 DPY19L4 ZMYND11 SLC39A6
SYNM HEY1 RBKS CD302 PTDSS1 GEMIN2 ADGRL2 LY6D CALCA ANG HMMR ADH5 WWTR1 SNX24 KLF6 LZTFL1 TRAM1 MLLT10 CGRRF1 SF3B5 FBXO5 NOVA1 RAD54B ATP5F1A CPS1

Decreased expression (249):
S100A9, PTK2, S100A8, GPNMB, PDZK1IP1, XIC, TNFSF10, LCN2, IPO13, NVL, TRIB2, TFPI2, DEGS1, PRAME, ASS1, CYP1B1, CRISP3, OSBPL10, SPOCK1, CFB, AMIGO2, PLXNB2, INHBA, MICAL2, LTF,
MEIS2, GMPR, TGFB1, PLAAT4, H1-2, IDO1, AEBP1, SNCA, KMO, TES, SNX10, CHP1, MET, NCF1C, AZGP1, PIK3CA, PRKAR2B, FXYD2, VEGFA, ACSL1, AMDHD2, GADD45A, CTSD, PIEZO1, PFKM,
TPSAB1, SLC2A6, GRB7, P3H2, LEF1, TAX1BP3, CASP10, HTRA1, TMEM158, GSDMB, ASNS, C3, DLX5, TLN1, NDRG1, SLC3A1, FTH1, LAMB1, CHST2, CEACAM6, MMP7, SLC6A8, SNAI2, PGGHG, MVP,
SIRPA, ZNF395, ITGAM, ENC1, PLS3, NELL2, ALOX5, SEMA3C, ABCC4, RETREG1, AIM2, TRIB3, TM7SF2, MINK1, NUPR1, PLAAT3, GPRC5A, MMP9, AQP3, CAPN1, CCR2, MMP11, CRYM, SHMT2, TRAPPC6A,
AGRN, PLA2G4A, SLC4A2, SLPI, PTK2B, GBP2, ADAM9, ATP6V1F, ADCY1, BIK, RASGRP1, SLC25A14, RBCK1, CA12, MMP1, NKX3-1, HDAC9, CPSF4, NCDN, IGF2R, NFATC3, LARP6, SERPINA1, TCL1A, ADM,
LY6E, DEPTOR, KLK3, XAF1, SLC7A5, EXT1, LOXL2, AKAP9, GGT1, TRIP6, PKM, CXCL11, RIN2, EPS8, EMX2, ARNT2, MXRA7, G6PD, GDF15, TRPV6, PLEKHM1, TBL1X, CHAC1, MEST, COL9A2,
KLK2, HOXC10, SPON2, GABBR1, TIMM22, CDK14, ZNF91, PARP8, APBA2, AMOTL2, BGN, PLK2, PXDC1, WDR45, PLEKHA5, MAST3, LPAR6, RNF19B, NOTCH3, H2BC12, TYMP, CAMK1, JUP, SORBS2, PSMF1,
ECM1, CA11, FASN, ARHGEF18, ACP3, WASF1, BCL7A, P2RX5, TMEM132A, LGALS2, PTMS, ZKSCAN1, LIMD2, FPR1, ENAH, TPST2, RIPK4, KCNS3, DPP4, IGFBP5, STK39, ELF4, CAPN2, SRCAP, FOXO1,
KIAA0930, ALDH4A1, CYB5R3, CLCN3, STK38, CTBP2, TLE5, EXOC7, GGTLC1, CLDN4, NIBAN1, TIMP1, QSOX1, SPATA20, TACSTD2, DNAJC2, TNNT1, CBX6, NOX4, SOD2, KRT17, PXN, NRGN, S100A12, LTB,
CUX1, RSAD2, CFI, PPP1R1A, TGFBI, CD19, DGS2, JUNB, R3HDM4, INTS1, VNN1, PNMA2, NUAK1, IL32, CD44, H2BC5, CLGN, TPP1, GRN, UXT, KLHDC10, USP3, EHF, NFE2

Set: VPREB3
pre-B lymphocyte 3. The protein encoded by this gene is the human ortholog of the mouse VpreB3 (8HS20) protein, is thought to be involved in B-cell maturation, and may play a role in assembly of the pre-B cell receptor (pre-BCR). While the role of this protein in B-cell development has not yet been elucidated, studies with the chicken ortholog of this protein have found that when overexpressed, this protein localizes to the endoplasmic reticulum. The mouse ortholog of this protein has been shown to associate with membrane mu heavy chains early in the course of pre-B cell receptor biosynthesis. Expression of this gene has been observed in some lymphomas. [provided by RefSeq, Apr 2015] (NCBI Entrez Gene Database, 29802)
Link: https://ncbi.nlm.nih.gov/gene/29802
